# CPC012 HT29 6H-BRD-K72615639-10.0

Organism: Homo sapiens
Source: Enrichr library LINCS L1000 Chem Pert
Set type: genes differentially expressed after treatment with a drug or compound
Resource: https://clue.io/

Up-regulated or higher (35):
- ADH5 (alcohol dehydrogenase 5 (class III), chi polypeptide)
- AK2 (adenylate kinase 2)
- ANKRA2 (ankyrin repeat family A member 2)
- APOE (apolipoprotein E)
- ARID5B (AT-rich interaction domain 5B)
- ATP11A (ATPase phospholipid transporting 11A)
- BCLAF1 (BCL2 associated transcription factor 1)
- BMP7 (bone morphogenetic protein 7)
- C1QA (complement C1q A chain)
- C1QB (complement C1q B chain)
- C6orf62 (chromosome 6 open reading frame 62)
- CAPZB (capping actin protein of muscle Z-line subunit beta)
- CARMIL1 (capping protein regulator and myosin 1 linker 1)
- CCR9 (C-C motif chemokine receptor 9)
- CDC40 (cell division cycle 40)
- CENPS (centromere protein S)
- CNPPD1 (cyclin Pas1/PHO80 domain containing 1)
- COL10A1 (collagen type X alpha 1 chain)
- DDB1 (damage specific DNA binding protein 1)
- DDIT4 (DNA damage inducible transcript 4)
- DSG2 (desmoglein 2)
- ERLIN1 (ER lipid raft associated 1)
- ETHE1 (ETHE1 persulfide dioxygenase)
- GLO1 (glyoxalase I)
- HLA-DRA (major histocompatibility complex, class II, DR alpha)
- HOMER2 (homer scaffold protein 2)
- JPT2 (Jupiter microtubule associated homolog 2)
- NABP1 (nucleic acid binding protein 1)
- NFATC3 (nuclear factor of activated T cells 3)
- NFIB (nuclear factor I B)
- NOP14-AS1 (NOP14 antisense RNA 1)
- NOTCH1 (notch receptor 1)
- RASA1 (RAS p21 protein activator 1)
- SH3BP5 (SH3 domain binding protein 5)
- SYK (spleen associated tyrosine kinase)

Down-regulated or lower (12):
BTN3A1, CD84, DAXX, EPOR, HROB, LSR, MIF, OXA1L, OXCT1, PSMD10, RPN1, ZNF821
